Organism: Homo sapiens
Source: Harmonizome dataset Tahoe Therapeutics Tahoe 100M Perturbation Atlas
Set type: drug perturbation
Association: gene-drug perturbation associations by differential expression of gene following drug perturbation
Measurement: gene expression by RNA-seq

Increased expression (100):
HSPA5, FMNL2, EEF2, FTH1, MCL1, UBASH3B, DOCK4, SMOC1, ARIH1, PCBP2, HSP90B1, GPRC5A, HNRNPC, TMSB10, FTL, ERO1A, NFAT5, CMIP, ELL2, TRIO, ACTN1, MKLN1, ANKRD11, FLNA, COPA,
WAC, ZSWIM6, FLNB, DYNC1H1, CRIM1, APP, P4HB, ZFAND3, SAMD4A, SMURF2, RAB7A, PTPRJ, IGFBP3, PPP1R15A, CNOT1, CYTH1, NDRG1, FNDC3B, AGAP1, EXT1, FOXO3, ABL2, HLA-A, NEDD4L, CTBP2,
RERE, FOSB, CALR, APLP2, HIVEP2, UGCG, MYO1E, LPP, AKAP13, KYNU, FNBP1L, HERC4, GBE1, PUM1, SPRED2, RPS4Y1, POLR2A, SIK3, PLOD2, PIK3R3, DIP2B, LDHA, TBL1XR1, SUPT5H, USP36,
KDM5B, YTHDC1, RICTOR, PHLDB2, SPOCK1, DSCAM, MACF1, PTK2, TOP1, MED13, ASXL1, BIRC6, BCAR3, INTS6, KIRREL1, PFKFB3, CUL3, UAP1, CABIN1, BRD2, AHNAK, IFRD1, PARD3, PMEPA1, NHS

Decreased expression (100):
- MT2A (metallothionein 2A)
- GRAMD1B (GRAM domain containing 1B)
- TXNRD1 (thioredoxin reductase 1)
- TM4SF1 (transmembrane 4 L six family member 1)
- PDE4D (phosphodiesterase 4D)
- TFPI2 (tissue factor pathway inhibitor 2)
- TOP2A (DNA topoisomerase II alpha)
- GAPDH (glyceraldehyde-3-phosphate dehydrogenase)
- ROBO2 (roundabout guidance receptor 2)
- CALM2 (calmodulin 2)
- NPM1 (nucleophosmin 1)
- PM20D1 (peptidase M20 domain containing 1)
- PTMA (prothymosin alpha)
- AKAP12 (A-kinase anchoring protein 12)
- RPS2 (ribosomal protein S2)
- MKI67 (marker of proliferation Ki-67)
- RTN4 (reticulon 4)
- EIF1 (eukaryotic translation initiation factor 1)
- BIRC3 (baculoviral IAP repeat containing 3)
- POTEF (POTE ankyrin domain family member F)
- TFPI (tissue factor pathway inhibitor)
- RPL19 (ribosomal protein L19)
- RPL7 (ribosomal protein L7)
- ACTR2 (actin related protein 2)
- ITGA2 (integrin subunit alpha 2)
- NAMPT (nicotinamide phosphoribosyltransferase)
- CENPF (centromere protein F)
- PTP4A1 (protein tyrosine phosphatase 4A1)
- MIS18BP1 (MIS18 binding protein 1)
- WWOX (WW domain containing oxidoreductase)
- PFDN2 (prefoldin subunit 2)
- AP2B1 (adaptor related protein complex 2 subunit beta 1)
- KIF5B (kinesin family member 5B)
- LANCL1 (LanC like glutathione S-transferase 1)
- TPT1 (tumor protein, translationally-controlled 1)
- COXFA4L3 (cytochrome c oxidase associated subunit FA4L3)
- LAMB1 (laminin subunit beta 1)
- NUCKS1 (nuclear casein kinase and cyclin dependent kinase substrate 1)
- DGKD (diacylglycerol kinase delta)
- VIM (vimentin)
- SRGN (serglycin)
- BIRC2 (baculoviral IAP repeat containing 2)
- RPS25 (ribosomal protein S25)
- ETS1 (ETS proto-oncogene 1, transcription factor)
- FGB (fibrinogen beta chain)
- CYP24A1 (cytochrome P450 family 24 subfamily A member 1)
- ITGB1 (integrin subunit beta 1)
- DLGAP5 (DLG associated protein 5)
- RPS21 (ribosomal protein S21)
- RPS12 (ribosomal protein S12)
- GOLT1B (golgi transport 1B)
- SEMA3C (semaphorin 3C)
- RPS27A (ribosomal protein S27a)
- EDIL3 (EGF like and discoidin domains 3)
- MAP1B (microtubule associated protein 1B)
- NCEH1 (neutral cholesterol ester hydrolase 1)
- RFWD3 (ring finger and WD repeat domain 3)
- BABAM2 (BRISC and BRCA1 A complex member 2)
- YWHAZ (tyrosine 3-monooxygenase/tryptophan 5-monooxygenase activation protein zeta)
- KTN1 (kinectin 1)
- PSMA7 (proteasome 20S subunit alpha 7)
- CBX5 (chromobox 5)
- BCLAF1 (BCL2 associated transcription factor 1)
- RPS23 (ribosomal protein S23)
- OSMR (oncostatin M receptor)
- NNMT (nicotinamide N-methyltransferase)
- DARS1 (aspartyl-tRNA synthetase 1)
- YBX3 (Y-box binding protein 3)
- ITFG1 (integrin alpha FG-GAP repeat containing 1)
- TBC1D5 (TBC1 domain family member 5)
- RPL4 (ribosomal protein L4)
- NCAPD2 (non-SMC condensin I complex subunit D2)
- CDCP1 (CUB domain containing protein 1)
- SRPK1 (SRSF protein kinase 1)
- TPX2 (TPX2 microtubule nucleation factor)
- S100A6 (S100 calcium binding protein A6)
- LYPLA1 (lysophospholipase 1)
- CLTC (clathrin heavy chain)
- HSPA8 (heat shock protein family A (Hsp70) member 8)
- CFLAR (CASP8 and FADD like apoptosis regulator)
- TPM4 (tropomyosin 4)
- AREG (amphiregulin)
- ARL5B (ARF like GTPase 5B)
- UPP1 (uridine phosphorylase 1)
- NUSAP1 (nucleolar and spindle associated protein 1)
- AURKA (aurora kinase A)
- RRM2 (ribonucleotide reductase regulatory subunit M2)
- ACTR3 (actin related protein 3)
- NFE2L2 (NFE2 like bZIP transcription factor 2)
- SP3 (Sp3 transcription factor)
- TNPO1 (transportin 1)
- LDHB (lactate dehydrogenase B)
- ANLN (anillin, actin binding protein)
- RPS6 (ribosomal protein S6)
- MAP3K20 (mitogen-activated protein kinase kinase kinase 20)
- SEPTIN10 (septin 10)
- IMMT (inner membrane mitochondrial protein)
- STC1 (stanniocalcin 1)
- TUBA1B (tubulin alpha 1b)
- UBXN4 (UBX domain protein 4)

Set: Baicalin_NCI-H2030
Baicalin perturbation in NCI-H2030 cell line (Tahoe Therapeutics)
